CPC006 PC3 24H-BRD-K10705233-40.0
Homo sapiens, Enrichr library LINCS L1000 Chem Pert

Set type: genes differentially expressed after treatment with a drug or compound
Resource: https://clue.io/

Up-regulated or higher (94):
- ABL1 (ABL proto-oncogene 1, non-receptor tyrosine kinase)
- ACTG1 (actin gamma 1)
- ADH5 (alcohol dehydrogenase 5 (class III), chi polypeptide)
- AKR1C2 (aldo-keto reductase family 1 member C2)
- ALDH1L1 (aldehyde dehydrogenase 1 family member L1)
- ALDH3A2 (aldehyde dehydrogenase 3 family member A2)
- AMDHD2 (amidohydrolase domain containing 2)
- APEH (acylaminoacyl-peptide hydrolase)
- APOBEC3G (apolipoprotein B mRNA editing enzyme catalytic subunit 3G)
- APOE (apolipoprotein E)
- AQP1 (aquaporin 1 (Colton blood group))
- ARHGAP28 (Rho GTPase activating protein 28)
- ARHGAP33 (Rho GTPase activating protein 33)
- ARHGAP35 (Rho GTPase activating protein 35)
- ARID4B (AT-rich interaction domain 4B)
- ASGR2 (asialoglycoprotein receptor 2)
- ASRGL1 (asparaginase and isoaspartyl peptidase 1)
- ATF1 (activating transcription factor 1)
- ATP2B1 (ATPase plasma membrane Ca2+ transporting 1)
- ATXN1 (ataxin 1)
- ATXN10 (ataxin 10)
- BATF (basic leucine zipper ATF-like transcription factor)
- BCKDK (branched chain keto acid dehydrogenase kinase)
- BCL10 (BCL10 immune signaling adaptor)
- BLCAP (BLCAP apoptosis inducing factor)
- BMP3 (bone morphogenetic protein 3)
- BTF3P11 (basic transcription factor 3 pseudogene 11)
- C2CD5 (C2 calcium dependent domain containing 5)
- CA14 (carbonic anhydrase 14)
- CACYBP (calcyclin binding protein)
- CASP10 (caspase 10)
- CBFA2T2 (CBFA2/RUNX1 partner transcriptional co-repressor 2)
- CCL17 (C-C motif chemokine ligand 17)
- CCND1 (cyclin D1)
- CCR9 (C-C motif chemokine receptor 9)
- CDHR1 (cadherin related family member 1)
- CEP72 (centrosomal protein 72)
- CHRNG (cholinergic receptor nicotinic gamma subunit)
- CLDN7 (claudin 7)
- CLN3 (CLN3 lysosomal/endosomal transmembrane protein, battenin)
- CNMD (chondromodulin)
- CORT (cortistatin)
- COTL1 (coactosin like F-actin binding protein 1)
- CR2 (complement C3d receptor 2)
- CRY2 (cryptochrome circadian regulator 2)
- CYP2W1 (cytochrome P450 family 2 subfamily W member 1)
- CYP3A43 (cytochrome P450 family 3 subfamily A member 43)
- DBH (dopamine beta-hydroxylase)
- DICER1 (dicer 1, ribonuclease III)
- DIPK2B (divergent protein kinase domain 2B)
- DLEC1 (DLEC1 cilia and flagella associated protein)
- DLGAP1 (DLG associated protein 1)
- DNMT3L (DNA methyltransferase 3 like)
- DSG2 (desmoglein 2)
- EDA (ectodysplasin A)
- EP400 (E1A binding protein p400)
- EPOR (erythropoietin receptor)
- ERLIN1 (ER lipid raft associated 1)
- FOSL1 (FOS like 1, AP-1 transcription factor subunit)
- GAPDH (glyceraldehyde-3-phosphate dehydrogenase)
- GDI2 (GDP dissociation inhibitor 2)
- GMNN (geminin DNA replication inhibitor)
- GPD2 (glycerol-3-phosphate dehydrogenase 2)
- GRID2 (glutamate ionotropic receptor delta type subunit 2)
- HBB (hemoglobin subunit beta)
- HNRNPH3 (heterogeneous nuclear ribonucleoprotein H3)
- HS3ST1 (heparan sulfate-glucosamine 3-sulfotransferase 1)
- HTR5A (5-hydroxytryptamine receptor 5A)
- IGF1R (insulin like growth factor 1 receptor)
- IL16 (interleukin 16)
- IL22RA1 (interleukin 22 receptor subunit alpha 1)
- JUN (Jun proto-oncogene, AP-1 transcription factor subunit)
- L1CAM (L1 cell adhesion molecule)
- MNAT1 (MNAT1 component of CDK activating kinase)
- NAXD (NAD(P)HX dehydratase)
- NEU2 (neuraminidase 2)
- NOLC1 (nucleolar and coiled-body phosphoprotein 1)
- NOTCH1 (notch receptor 1)
- NUBP2 (NUBP iron-sulfur cluster assembly factor 2, cytosolic)
- OR2B2 (olfactory receptor family 2 subfamily B member 2)
- PDHX (pyruvate dehydrogenase complex component X)
- PRAF2 (PRA1 domain family member 2)
- PROS1 (protein S)
- PSMG1 (proteasome assembly chaperone 1)
- PTPRO (protein tyrosine phosphatase receptor type O)
- RADX (RPA1 related single stranded DNA binding protein, X-linked)
- RTN3 (reticulon 3)
- SHC1 (SHC adaptor protein 1)
- SNCA (synuclein alpha)
- ST8SIA3 (ST8 alpha-N-acetyl-neuraminide alpha-2,8-sialyltransferase 3)
- TALDO1 (transaldolase 1)
- TANC2 (tetratricopeptide repeat, ankyrin repeat and coiled-coil containing 2)
- TAX1BP1 (Tax1 binding protein 1)
- ZNF148 (zinc finger protein 148)

Down-regulated or lower (19):
ADAM17 TCTN3 TERF2IP KNOP1 LHCGR DNPH1 BZW1 IDS ADK ADRB2 ATP8B4 IL12A DPY19L2P2 ZNF787 ALPK1 LDAH NPHS1 NPHS2 SINHCAF
